Organism: Homo sapiens
Source: Enrichr library LINCS L1000 Chem Pert
Set type: genes differentially expressed after treatment with a drug or compound
Resource: https://clue.io/

Up-regulated or higher (85):
HMOX1, CLEC4A, EIF3M, NR0B1, ATP2C1, DOK4, CSN3, CSNK1G3, ZXDC, SMC1A, HSD17B11, CD47, HCCS, CASQ1, HIGD2A, RBM6, CD28, AP1M2, ADIPOR2, PTPN22, ZWINT, CREB3L1, ARID4A, RHOV, ZXDB,
COL1A1, CAND1, SEC63, CDADC1, DCAF6, GTF2H2B, NPM3, ZWILCH, GET1, ANP32A-IT1, GTF2H3, ADARB1, NTRK2, CAPN10, ADM, SYNRG, ABCF2, ACTG1, CAND2, TBC1D9B, LHX1, KIF2C, APAF1, RSU1, PNLIPRP2,
EOLA1, BCR, KIF22, NR0B2, ADCY3, BPESC1, BIRC2, HIGD1B, DERA, CDC40, ADA, AGPAT1, INPP5D, PTK2B, HDAC6, B9D2, HFE, MVB12B, CLN8, KLHL9, IFRD1, TBC1D1, ZBTB35, PKP3, AP3D1,
CBLL1, CCL25, RPAIN, AGK, ACTB, PRDM5, PTMA, KDM4B, ETV2, ATG9A

Down-regulated or lower (112):
- ABL1 (ABL proto-oncogene 1, non-receptor tyrosine kinase)
- ACAA1 (acetyl-CoA acyltransferase 1)
- ACTR5 (actin related protein 5)
- ADAM3A (ADAM metallopeptidase domain 3A (pseudogene))
- ADCY2 (adenylate cyclase 2)
- AFF1 (ALF transcription elongation factor 1)
- AGGF1 (angiogenic factor with G-patch and FHA domains 1)
- AJAP1 (adherens junctions associated protein 1)
- AMZ2 (archaelysin family metallopeptidase 2)
- ANO10 (anoctamin 10)
- AOX1 (aldehyde oxidase 1)
- AP1S1 (adaptor related protein complex 1 subunit sigma 1)
- AP1S2 (adaptor related protein complex 1 subunit sigma 2)
- APOC4 (apolipoprotein C4)
- APPBP2 (amyloid beta precursor protein binding protein 2)
- ARHGAP28 (Rho GTPase activating protein 28)
- ARL1 (ARF like GTPase 1)
- ASGR2 (asialoglycoprotein receptor 2)
- ATP6V0E1 (ATPase H+ transporting V0 subunit e1)
- ATP6V1D (ATPase H+ transporting V1 subunit D)
- ATP8B2 (ATPase phospholipid transporting 8B2)
- ATP8B4 (ATPase phospholipid transporting 8B4 (putative))
- ATRX (ATRX chromatin remodeler)
- BATF (basic leucine zipper ATF-like transcription factor)
- BCL6 (BCL6 transcription repressor)
- BRCA2 (BRCA2 DNA repair associated)
- BZW1 (basic leucine zipper and W2 domains 1)
- C14orf93 (chromosome 14 open reading frame 93)
- C2 (complement C2)
- C6orf62 (chromosome 6 open reading frame 62)
- CA12 (carbonic anhydrase 12)
- CASKIN2 (CASK interacting protein 2)
- CBFA2T2 (CBFA2/RUNX1 partner transcriptional co-repressor 2)
- CCL18 (C-C motif chemokine ligand 18)
- CDK16 (cyclin dependent kinase 16)
- CDKN1C (cyclin dependent kinase inhibitor 1C)
- CFLAR (CASP8 and FADD like apoptosis regulator)
- CILP (cartilage intermediate layer protein)
- CLSTN1 (calsyntenin 1)
- CNPY3 (canopy FGF signaling regulator 3)
- COCH (cochlin)
- CRB1 (crumbs cell polarity complex component 1)
- CRK (CRK proto-oncogene, adaptor protein)
- CTAG2 (cancer/testis antigen 2)
- CYP1A1 (cytochrome P450 family 1 subfamily A member 1)
- DKK3 (dickkopf Wnt signaling pathway inhibitor 3)
- DSG2 (desmoglein 2)
- EED (embryonic ectoderm development)
- EID1 (EP300 interacting inhibitor of differentiation 1)
- ELAVL4 (ELAV like RNA binding protein 4)
- ERVMER34-1 (endogenous retrovirus group MER34 member 1, envelope)
- FAT1 (FAT atypical cadherin 1)
- FKBP14 (FKBP prolyl isomerase 14)
- FKBP4 (FKBP prolyl isomerase 4)
- GAPDH (glyceraldehyde-3-phosphate dehydrogenase)
- GINS2 (GINS complex subunit 2)
- GIP (gastric inhibitory polypeptide)
- GPX7 (glutathione peroxidase 7)
- H4C4 (H4 clustered histone 4)
- HSPH1 (heat shock protein family H (Hsp110) member 1)
- IGF1R (insulin like growth factor 1 receptor)
- IGFALS (insulin like growth factor binding protein acid labile subunit)
- IGHM (immunoglobulin heavy constant mu)
- IGLV2-23 (immunoglobulin lambda variable 2-23)
- IL16 (interleukin 16)
- IL1R1 (interleukin 1 receptor type 1)
- ITGA2 (integrin subunit alpha 2)
- JADE2 (jade family PHD finger 2)
- KNOP1 (lysine rich nucleolar protein 1)
- KRT31 (keratin 31)
- LAMA3 (laminin subunit alpha 3)
- LARP1 (La ribonucleoprotein 1, translational regulator)
- MBTPS1 (membrane bound transcription factor peptidase, site 1)
- MELK (maternal embryonic leucine zipper kinase)
- NAXD (NAD(P)HX dehydratase)
- NIBAN1 (niban apoptosis regulator 1)
- NRIP3 (nuclear receptor interacting protein 3)
- OGDH (oxoglutarate dehydrogenase)
- OGFOD2 (2-oxoglutarate and iron dependent oxygenase domain containing 2)
- OLFML2B (olfactomedin like 2B)
- OPLAH (5-oxoprolinase, ATP-hydrolysing)
- OR10J1 (olfactory receptor family 10 subfamily J member 1)
- P2RY2 (purinergic receptor P2Y2)
- PDE4DIP (phosphodiesterase 4D interacting protein)
- POU3F2 (POU class 3 homeobox 2)
- PPP2R5D (protein phosphatase 2 regulatory subunit B'delta)
- RAB11FIP2 (RAB11 family interacting protein 2)
- RAB31 (RAB31, member RAS oncogene family)
- RALA (RAS like proto-oncogene A)
- RETREG2 (reticulophagy regulator family member 2)
- RPL39L (ribosomal protein L39 like)
- SLC25A16 (solute carrier family 25 member 16)
- SMC4 (structural maintenance of chromosomes 4)
- SNX6 (sorting nexin 6)
- SSBP2 (single stranded DNA binding protein 2)
- STAT5B (signal transducer and activator of transcription 5B)
- TALDO1 (transaldolase 1)
- TBPL1 (TATA-box binding protein like 1)
- TMEM258 (transmembrane protein 258)
- TRAM2 (translocation associated membrane protein 2)
- ZNF586 (zinc finger protein 586)
- ZNF839 (zinc finger protein 839)
- ZNHIT1 (zinc finger HIT-type containing 1)
- ZNHIT2 (zinc finger HIT-type containing 2)
- ZNHIT6 (zinc finger HIT-type containing 6)
- ZP2 (zona pellucida glycoprotein 2)
- ZPBP (zona pellucida binding protein)
- ZRSR2 (zinc finger CCCH-type, RNA binding motif and serine/arginine rich 2)
- ZSCAN12 (zinc finger and SCAN domain containing 12)
- ZSCAN16 (zinc finger and SCAN domain containing 16)
- ZYX (zyxin)
- ZZEF1 (zinc finger ZZ-type and EF-hand domain containing 1)

Gene list: CPC006 MDST8 6H-azd8055-10.0
